Ponatinib_HepG2/C3A
Homo sapiens, Harmonizome dataset Tahoe Therapeutics Tahoe 100M Perturbation Atlas

Ponatinib perturbation in HepG2/C3A cell line (Tahoe Therapeutics)

Set type: drug perturbation
Association: gene-drug perturbation associations by differential expression of gene following drug perturbation
Measurement: gene expression by RNA-seq

Increased expression (100):
- FN1 (fibronectin 1)
- APOB (apolipoprotein B)
- SERPINE1 (serpin family E member 1)
- IGF2 (insulin like growth factor 2)
- SPTBN1 (spectrin beta, non-erythrocytic 1)
- IGFBP1 (insulin like growth factor binding protein 1)
- TF (transferrin)
- LRMDA (leucine rich melanocyte differentiation associated)
- DSPP (dentin sialophosphoprotein)
- ENO1 (enolase 1)
- ERRFI1 (ERBB receptor feedback inhibitor 1)
- A2M (alpha-2-macroglobulin)
- CFB (complement factor B)
- AFDN (afadin, adherens junction formation factor)
- ITGA2 (integrin subunit alpha 2)
- PABPC1 (poly(A) binding protein cytoplasmic 1)
- FNDC3B (fibronectin type III domain containing 3B)
- GPC6 (glypican 6)
- PLCB1 (phospholipase C beta 1)
- HSP90B1 (heat shock protein 90 beta family member 1)
- SERPINA1 (serpin family A member 1)
- GPC3 (glypican 3)
- ITPR2 (inositol 1,4,5-trisphosphate receptor type 2)
- KIAA1217 (KIAA1217)
- PTTG1IP (PTTG1 interacting protein)
- SVIL (supervillin)
- RERE (arginine-glutamic acid dipeptide repeats)
- PLOD2 (procollagen-lysine,2-oxoglutarate 5-dioxygenase 2)
- RALGAPA2 (Ral GTPase activating protein catalytic subunit alpha 2)
- FBF1 (Fas binding factor 1)
- HMGA1 (high mobility group AT-hook 1)
- PTPRM (protein tyrosine phosphatase receptor type M)
- SAMD4A (sterile alpha motif domain containing 4A)
- DOCK4 (dedicator of cytokinesis 4)
- SORL1 (sortilin related receptor 1)
- CTSB (cathepsin B)
- NKD1 (NKD inhibitor of Wnt signaling pathway 1)
- ERO1A (endoplasmic reticulum oxidoreductase 1 alpha)
- ITIH2 (inter-alpha-trypsin inhibitor heavy chain 2)
- PEG3 (paternally expressed 3)
- TIMP1 (TIMP metallopeptidase inhibitor 1)
- MACF1 (microtubule actin crosslinking factor 1)
- LDHA (lactate dehydrogenase A)
- MAGI2 (membrane associated guanylate kinase, WW and PDZ domain containing 2)
- VPS54 (VPS54 subunit of GARP complex)
- MAN1A1 (mannosidase alpha class 1A member 1)
- CANX (calnexin)
- IGF1R (insulin like growth factor 1 receptor)
- MYH9 (myosin heavy chain 9)
- EHBP1 (EH domain binding protein 1)
- NEDD4L (NEDD4 like E3 ubiquitin protein ligase)
- ELL2 (elongation factor for RNA polymerase II 2)
- ZMYND8 (zinc finger MYND-type containing 8)
- UTRN (utrophin)
- NFIA (nuclear factor I A)
- EPB41L2 (erythrocyte membrane protein band 4.1 like 2)
- MALRD1 (MAM and LDL receptor class A domain containing 1)
- SOS1 (SOS Ras/Rac guanine nucleotide exchange factor 1)
- FAT1 (FAT atypical cadherin 1)
- ICAM1 (intercellular adhesion molecule 1)
- MTUS1 (microtubule associated scaffold protein 1)
- FLNB (filamin B)
- ADGRG6 (adhesion G protein-coupled receptor G6)
- SNTB1 (syntrophin beta 1)
- CALR (calreticulin)
- PTCHD4 (patched domain containing 4)
- ROBO1 (roundabout guidance receptor 1)
- MAML2 (mastermind like transcriptional coactivator 2)
- TBC1D22A (TBC1 domain family member 22A)
- SMYD3 (SET and MYND domain containing 3)
- RUNX1 (RUNX family transcription factor 1)
- TMEM123 (transmembrane protein 123)
- SOD2 (superoxide dismutase 2)
- ARID1B (AT-rich interaction domain 1B)
- SLC2A3 (solute carrier family 2 member 3)
- HNRNPA2B1 (heterogeneous nuclear ribonucleoprotein A2/B1)
- PRAG1 (PEAK1 related, kinase-activating pseudokinase 1)
- TMEM45B (transmembrane protein 45B)
- TFRC (transferrin receptor)
- HNRNPA1 (heterogeneous nuclear ribonucleoprotein A1)
- ARHGEF12 (Rho guanine nucleotide exchange factor 12)
- PRELID2 (PRELI domain containing 2)
- APLP2 (amyloid beta precursor like protein 2)
- MLLT10 (MLLT10 histone lysine methyltransferase DOT1L cofactor)
- TNFSF14 (TNF superfamily member 14)
- HELZ (helicase with zinc finger)
- PTPRN2 (protein tyrosine phosphatase receptor type N2)
- DDIT4 (DNA damage inducible transcript 4)
- ROCK2 (Rho associated coiled-coil containing protein kinase 2)
- DNAH17 (dynein axonemal heavy chain 17)
- SLC41A2 (solute carrier family 41 member 2)
- RPL6 (ribosomal protein L6)
- KRT8 (keratin 8)
- KDM3A (lysine demethylase 3A)
- CNKSR3 (CNKSR family member 3)
- KIZ (kizuna centrosomal protein)
- MDM2 (MDM2 proto-oncogene)
- ATRN (attractin)
- NCOR1 (nuclear receptor corepressor 1)
- HNRNPU (heterogeneous nuclear ribonucleoprotein U)

Decreased expression (100):
AKAP12 FTL RPLP1 AHSG TMSB10 RPS6 DTNA NDRG1 HSP90AA1 PLIN2 RPS24 GAPDH RPL31 RPL37A SLC38A2 RPL34 C3 GNAS RPL9 RPL35A PKM PTMA ID2 GK RPS14
MARCKS RPS17 EIF1 RPS20 FTH1 GDF15 RPL28 RPS5 SRRM2 RBCK1 RPS16 JUN DLC1 ISG15 MAP1B RPS23 EGR1 CYB5R3 PNRC1 SP100 TOMM20 B2M INTS6 EIF5B RPL27
SERPINA3 DNAJB1 HSPD1 EXT1 RPS11 PERP RPS19 RPL37 RPL30 RPS8 IL32 ANKRD1 RPS29 RNASEH2A RAP1B RPS12 RPS10 MYO6 SOX4 RPS25 ENO2 RPS21 UBE2B VIM CAMK2N1
ATF4 RPS13 RPLP0 IRF2BP2 BPIFB2 TUBA1C GMDS PALLD APOE LYZ ZNF644 RPL12 RPS4X SFTPA2 UQCRB RPL19 RTN4 RPS27 SREBF2 DNAJA1 TPM4 NFE2L2 JUND RPL23 S100A6
